Perturbed factor: NFKB1 (DataSet_01_167)
Species: Homo sapiens
Database: KnockTF
Method: differential expression after knockdown or knockout of a transcription factor or cofactor; direction is not given

Most changed genes, in the source's order (500):
ZNF554, GRAMD2A, KCNA2, KLF7, MYO3B, CTNNA2, BEGAIN, THAP5, CASC2, ZNF875, ACKR5, PPP6R1, CFAP58, RPA4, GPR179, CHKB, H4C5, ENO3, IPPK, ASXL2, DNAJB2, STAT5B, AP2S1, SNW1, POLR2E,
CD5, RPL32P3, BCL6, PELI1, CDIP1, PRDX6, TMEM11, MAP6D1, HECA, ZNF263, NR4A3, PAF1, ACTA2, STS, NEK9, RGS1, SDCBP, IL6, DYNLL1, MSL2, MRPL34, TIPRL, ZNHIT2, RSRP1, DENND5A,
MVP, MSS51, SREBF1, RBM4, ASPSCR1, SP3, EVL, JUND, NXF1, GET4, PPP4R3A, SUSD6, TEP1, WSB1, MEI1, ATP6V1B2, RAB11FIP1, TFRC, CCDC61, LYST, GBP4, TYROBP, LOC100128081, GPS2, TRIT1,
HS6ST1, NUB1, ACD, FYRD1, HNRNPR, WDR59, MYB, MRFAP1L1, B3GALT6, UBP1, PRDM13, ZBTB43, NIPAL3, BEST2, GPR55, NVL, DR1, KLHL28, IMPDH1, SLTM, LSM5, SH3BGRL3, NMB, DCTPP1, TCF3,
DDX51, HNRNPA0, PEBP1, TSACC, RRS1, PRKCH, SEC23IP, SMARCC2, CCDC97, NUP88, WDR45B, ARPC5, CFAP298, RAP1GAP, HSPBAP1, SDR39U1, DUSP8, SPINT2, CDK4, ZHX2, SORBS3, GTPBP4, MIDN, TIPIN, POP5,
GAS5, RHEX, MBD6, SLC2A6, STX8, TIAM2, CHRNA6, ADGRF3, FASTKD5, MAST4, PSMD1, APP, LOC550643, PWP1, FAU, POLR1D, IL13, ELAPOR2, ADAM15, NAE1, MLF2, GRN, CYC1, SETDB1, FUS,
RABAC1, TAGLN2, ATP6V1G1, ZNF777, PDIA3, RPL36AL, SFXN4, TMBIM4, JAGN1, KLHDC4, GALR3, GPR62, PNPT1, MRPL55, CLUHP3, SLC25A36, PPP1R10, HAR1A, AQP10, ITPKC, MRPL42, MLKL, BOP1, ZNF385A, CREBBP,
SOCS3, H1-10, E2F4, HARS1, CCDC9, CEBPB, SLC25A11, TRAPPC5, ZRANB2, PPP1R15A, ZNF391, NPTX1, KYNU, MS4A12, ZNF84, AP1S3, ACOT9, SRPK1, CCL17, BYSL, TPTE2P3, BRSK2, SLC35F1, ZC3H3, TNFRSF9,
SP4, EIF4G1, TRAFD1, RDH11, IFNGR2, CDKL4, DAP, NPHP4, LOC401588, ITPR1, TTC1, RCN2, CD4, NOTCH2, MPZL2, ATF5, DBNDD2, OCIAD2, ZFAT, BEND3, FBXL15, KRABD2, H2BC5, DENND4A, PIH1D1,
MUS81, NDUFB6, MDH1B, HCFC1R1, PIM1, AREG, ATP5MGL, LOC643837, IRAG2, DNAJB12, PFKM, H2BC14, PCGF5, TMEM123, IQCK, TMEM161B, DHX15, LOC100132831, MAFA, DEFB124, BRAF, FOXO1, TBX21, POP1, RNF115,
RCOR1, PIR, LOC644656, MOAP1, MTIF3, ZNF830, GPBP1L1, SLC25A26, ZMPSTE24, DDB1, POLR2D, SP100, PRKCA, SALL3, STK11, OXLD1, ZNF460, HCP5, ARL4C, ANKHD1-EIF4EBP3, DNAJB9, C5orf22, ANAPC5, STRIP2, DAAM1,
LAS1L, BACC1, TMUB2, EPC1, CRYBB2P1, GNPDA1, LINC01530, RB1, CFAP20, RPS19, TRAT1, SUPT6H, MIS12, UBXN6, REST, AXIN1, NEMP1, XRN2, MASTL, CLIC5, NOC4L, CENPC, ANTXR2, NMRAL2P, MKKS,
SCARNA16, MRPL44, METTL5, ZC3H7B, IKZF3, SEL1L3, UBE2Q1, BAZ1A, ARMC1, LHFPL6, TMEM14B, SLC27A5, PTPRH, HNRNPH3, GPATCH11, CCDC88C, AATF, SEC14L2, LOC153684, EIF3G, EIF4EBP1, PGAM1, KLHL2, SUPT7L, SLC38A10,
CKS1B, MED9, RO60, RPL35A, EXOSC7, SHROOM4, MEG3, EMC2, AAMP, ANKRD46, DDX19A, RASA3, TFG, CCSER2, LBR, PLA2G4C, TPRN, KIAA0232, LINC00548, STRIP1, FAM178B, PPT1, GPR107, LY6G6D, LIN37,
ZNF124, MRPL39, ROM1, RYBP, JMY, PAM16, UNC50, CEP120, GTF2A2, CYTH2, TRIR, RPUSD2, WAPL, POLR1E, H2BC9, RAB29, EEA1, RNF123, CASP4, BCS1L, ANKRD12, SUSD3, MAN2C1, RXRB, NPC1,
TRAM1, TMEM18, NLRC3, CLSTN1, GIT2, PIGO, SNX12, DYNLL2, RAB11FIP3, ZNF146, EDC4, FSTL4, YKT6, TEX261, YARS2, CRLF3, IARS2, ZNF248, ZNF714, KIFAP3, GLRX3, TP53INP2, JMJD1C, ZNF511, SHISA5,
CENPS, CPT1A, LINC02897, CLSTN3, CTDNEP1, SLC41A1, TARBP1, RRP1, ARFIP2, ARL14EP, FAM180A, TGFBR2, PBDC1, PHF5A, MTA2, PANK2, DDI2, NDUFC2, WWP1, TRAF1, GSDMB, GJC1, CATSPERG, PIGY, FTSJ1,
TASL, ZNF692, C2CD2L, MED13L, ZDHHC13, ATP2C1, MAP3K5, SFSWAP, LYSET, KCNN4, MAMLD1, INTS10, HGSNAT, CSRNP1, RBM38, UBE2N, HIPK1, FAM50A, HDIP1, ZNF384, ZDHHC4, DARS2, TOR1A, OR7E24, TGDS,
SLBP, RNF34, PLAU, NDEL1, MYH9, EIF5A, ZNF707, XPO1, CDK2AP1, ITPRID2, CTDSP1, HLA-DPB1, PAPOLG, USP38, POLR2B, IDI2-AS1, CCDC82, ZSWIM8, F5, OR7E37P, NBN, MMUT, NDRG1, RIOX1, GTF2I,
PLGRKT, HIF3A, BIN2, POLR1F, TCEANC, FAM222B, TSC22D3, TUBB2A, RARG, DHPS, SUPT5H, ABCF3, XAB2, POLR3K, OXSR1, CYB561D2, EVI5, CMTM6, NACC2, SETX, COPG1, SS18, CNTD1, DUX4L4, CDS2
